# CEACAM7

Organism: Homo sapiens
Source: Enrichr library LINCS L1000 CRISPR KO Consensus Sigs
Set type: genes differentially expressed after knockdown, knockout, mutation or overexpression of the named gene
Resource: https://maayanlab.cloud/sigcom-lincs/#/Download

Up-regulated or higher (247):
ABCC1, ABCC3, ACAT2, ACKR1, ACSL1, AEBP1, AGR2, AKAP12, AKR1B10, AKR1C1, AKR1C2, ALDH1A1, ALDH1A3, ALDH3A1, ALOX5, AMDHD2, APOD, APOLD1, ARAP1, AREG, ASPH, BAG3, BGN, BIK, BLNK,
BST2, C1QB, C1R, C1S, C2CD2, C7, CCL19, CCL20, CCL21, CCP110, CD163, CD72, CD81, CD9, CDK5RAP3, CDKN1A, CES1, CFB, CFD, CFH, CHST15, CLCA2, CLDN5, CNN1, COL15A1,
CORO1B, CRISPLD2, CRYBG1, CSGALNACT1, CTSZ, CYFIP1, CYP1B1, CYTH1, DES, DGAT1, DGKD, DHRS2, DOCK9, EEF1A2, EFNA1, EIF4G1, EIF5B, ELK3, EMP1, EPS8, EXOSC4, FABP4, FAM111A, FGFR1, FKBP5,
FUCA1, G6PD, GABRE, GLUL, GOLGA8A, GOLGB1, GPRC5A, GPX2, GPX3, GRINA, GRK5, GSTP1, HECA, HERC6, HIP1R, HMOX1, HOXC6, HP, HSPA1A, HSPB1, HSPG2, HSPH1, ID1, IFI27, IFI44,
IFI44L, IFI6, IFIT1, IGF2BP3, IGFBP4, IL6ST, INSR, IQCK, IRF7, IRS1, ISG15, ISG20, JPT2, KANK1, KIF2C, KRT13, KRT18, KRT7, KYNU, LAP3, LEF1, LGALS3BP, LIMS1, LTBP3, MAGEA12,
MAGEA3, MAGEA6, MAP4K4, MCOLN1, MET, METRN, MFSD1, MGLL, MGP, MICALL2, MMD, MMP7, MT1G, MT1H, MT1HL1, MT1X, MT2A, MTUS1, MX1, MYO5C, MYO6, NASP, NCK2, NIT1, NKTR,
NPIPA1, NQO1, NUDT9, NUPR1, OAS1, OAS3, OSR2, PALLD, PAN2, PARP12, PAX5, PDIA5, PDK4, PER1, PHF11, PIEZO1, PIK3IP1, PILRB, PIP, PIR, PLVAP, PLXNB2, PLXND1, PMEPA1, PNISR,
PNN, POU2AF1, PPFIBP2, PRDX1, PSCA, RABEP2, RAD9A, RANBP2, RARRES1, RHOB, ROBO1, RPS4Y1, S100P, SAA4, SASH1, SC5D, SCD, SEMA3F, SERPING1, SH3TC1, SLC12A2, SLC16A6, SLC19A2, SLC1A1, SLC7A11,
SNX13, SORBS1, SP100, SPARCL1, SPOCK1, SPRED2, STAP2, STAT1, STC1, SULT1A1, SYNGR2, SYNM, TBC1D16, TBC1D8, TBC1D9, TBL1X, TBX3, TCIM, TCIRG1, TFF1, TGM2, THBS4, TMEM135, TMEM243, TMT1A,
TNFAIP3, TOP2B, TPM2, TRAF3, TRIM28, TRIP12, TSPYL5, TYMP, UBA7, UBE2I, UBE2L6, UCP2, UGT2B28, UPF3A, USP7, VWF, WASHC4, WBP1L, WDR19, WTAP, YBX3, ZBTB16

Down-regulated or lower (236):
ACOT13, ACP6, ADGRL2, ADO, AHNAK2, AK4, AKIRIN1, ALDH3A2, ALDH6A1, ALOX5AP, AOC1, ARG1, ARMCX1, ATP2B4, ATP5F1C, BAMBI, BASP1, BBOX1, BCL11A, BEX1, BEX3, BPHL, BPI, BTNL8, CA2,
CA4, CALML3, CAMK2B, CCNA1, CCNB1IP1, CD177, CD69, CD84, CDSN, CEACAM8, CFAP20, CHI3L1, CHN2, CHRNA9, CKB, CLC, CLCA1, CNN3, COX7A2, COX7A2L, COX7B, CPA3, CRABP1, CST7, CX3CR1,
DAPK1, DCUN1D4, DIRAS3, DNAJA3, DNAJB9, DNAJC12, DNMT3A, DOK5, DPYD, DPYSL3, DSC1, ECI2, EEF1E1, EGR2, EMX2, ENPP1, ENPP4, EPHA4, FCER1A, FCGBP, FCN1, FGL2, FLG, FMO1, FOLR1,
FSD1, FST, FXYD3, GAL, GAS1, GATC, GDI2, GGH, GINS1, GLO1, GPM6B, GRB7, GSPT2, HAL, HINT1, HNMT, HOPX, HPGDS, ID4, IDO1, IMPA2, INSM1, ITGA4, ITGAM, JCHAIN,
KLHDC8A, KLK5, KLK7, KRT1, KRT10, KRT2, LAPTM4B, LCE2B, LEFTY1, LITAF, LMO4, LYN, LYRM4, MAGT1, MAP2K6, MAP7, MATN2, MBP, MCM6, MICAL2, MLLT3, MMP8, MMP9, MNDA, MRPL15,
MRPL52, MRPS10, MRS2, MS4A12, MYCN, MYLIP, NANOG, NDUFA9, NDUFB6, NEK7, NES, NFATC3, NFE2, NPIPB3, NPR3, NQO2, NUDT11, NVL, P3H2, PADI2, PAPSS2, PCK1, PCSK1, PCSK1N, PEG3,
PKP2, PLAGL1, PLGRKT, PNMA2, PPBP, PRDX2, PRKCQ, PRPS1, PSIP1, PTGER4, PTPN22, PTPRO, PTPRZ1, PTX3, RAB32, RBP1, RCN2, RGS4, RNASE1, RNF125, RPAIN, RPRM, RPS5, RUBCNL, S100A12,
S100A7, S100A8, S100A9, SATB2, SCG2, SCG5, SCGB1D2, SCGB2A1, SCN3A, SELL, SERPINB4, SERPINI1, SLC17A5, SLC26A2, SLC27A2, SLC5A6, SLCO4C1, SMYD3, SNAI2, SNRPD2, SNX7, SPART, SPIN1, SPINK2, SPON1,
STAT3, STAU2, SUCLG1, TAGLN2, TCTA, TDP2, TFEC, THBS1, TIMM22, TIPRL, TMBIM4, TMEM14B, TMEM158, TNFAIP6, TOX, TPGS2, TPM4, TRIB2, TRMT2B, TUBB2A, TUBB2B, TXLNA, TYRP1, UBL5, UCHL1,
UQCR11, VEGFA, VIM, WDR7, WT1, XPO7, ZG16, ZIC1, ZNF426, ZNF573, ZNF652
